# A549 PD173074 100NM 24H

Organism: Homo sapiens
Source: Enrichr library Sciplex Drug Perturbation Signatures 2025
Set type: genes differentially expressed after treatment with a drug or compound
Resource: https://jaspar.elixir.no/

Up-regulated or higher (499):
ARHGAP11B, ACTR6, TMPO, ARL4C, SIDT1, PCSK7, ZBTB38, BTBD7, PFN1, SMG1, CEP55, SEPHS1, CORO2A, BCAP31, DMPK, RHOBTB1, FANCD2, ALDH3A2, MAP4K5, KCMF1, ATP2B1, VEZF1, RPL23A, HACD3, PPIB,
UVRAG, FUBP3, CCT3, CENPF, BOP1, EIPR1, DNAJC9, RBBP5, UBAP1, SGCB, PTGES3, TGFBR1, CLDN2, CERS6, PUS7, NOVA1, BOD1L1, HADHB, MIMS1, ELAVL1, ANXA2, S100A4, TPI1, KRT18, LDHA,
SEC63, ANAPC5, AKR1C2, ARHGAP42, RAB34, SETX, WASF2, XRCC2, TPCN1, LCLAT1, DLG1, UBL4A, B4GALT5, SLC38A9, MRPL24, MYO10, CD151, VIM, DTL, AAK1, RPL18, MAML3, EXOC6B, SACK1H, KDM5A,
HUWE1, SCAPER, FAM193A, PEMT, DDX17, GABRB3, MAGI3, ST3GAL1, BPTF, LDHB, RPS3, LRP5, PLS3, DEGS1, EXO1, FBL, PPM1D, RBM33, TOP6BL, NMRAL1, JAG1, AHNAK, CMAS, SNRNP200, KIF21A,
RGS17, PDS5A, SESN3, MPHOSPH9, RANBP2, PSMC2, CENPB, GNB1, SLC12A2, SND1, TOR1AIP2, BCAS4, CGGBP1, EPC1, NPC2, PDLIM5, ZNF281, SON, MEGF9, ATP6V0A2, NR3C1, AFTPH, SMC5, KPNB1, NQO1,
TCF7L2, PPP2R2A, PLIN3, HMGB1, KRT81, SIL1, RAD21, CLSTN1, UBQLN1, BSG, MICAL3, KATNBL1, GALNT14, PCM1, MAVS, HSP90AB1, SKA2, H1-3, ZC3H7A, TKT, RPS16, ZFAND5, FIRRM, PCNX4, SPIRE1,
LMNB1, STAT1, RSL1D1, GBE1, MYO1E, LSM12, PKN2, SMIM44, PUM1, AKAP12, FCF1, CSPP1, RBMS2, ACTN4, GPHRA, LGALS3BP, IGF2BP3, EIF4G1, RPLP2, SLC25A1, OTUD7B, LOC112694756, HERC2, HNRNPAB, CEP170,
EIF4G3, PSMA1, TLN1, HECTD4, DCBLD2, SMAD5, FGD1, RALA, FGD6, TYW5, FAM222B, LCOR, TNPO3, GNA11, CDC25C, AMBRA1, TMOD3, RARS2, POFUT3, IPO9, DDX56, RPS2, HSD17B11, GSPT1, FADS2,
MED13, TRIP4, DERA, LRP8, CCND1, RYK, ATXN7L1, S100A10, HSP90AA1, ZBED5, NDUFS5, ALDH1A1, VOPP1, CDK6, CEACAM6, FANCI, HACD2, DAG1, CDCA7L, MUSK, FASN, CENPI, NRF1, ATP6V1C1, TEAD1,
PSMD4, BBX, RBMS1, CREBBP, DIAPH1, DNAL1, KIF18A, MED13L, RHOC, PBX1, CPA6, SUGP2, POTEF, KNTC1, USP22, ARMC10, PITRM1, RPL38, CEP128, TMEM135, CHKA, RRBP1, ENAH, CMIP, CEP350,
EFTUD2, SEC11A, SNAPC3, BRI3BP, PRKD1, AP1S3, ARHGDIA, LRP11, RPL30, RPL6, GALNT1, RPS8, BASP1, MORC4, SCFD2, NAA35, TUBA1B, CD81, PLEKHA5, FOXK2, TANK, DIAPH2, CRTAP, NSD2, KTN1,
PSMA7, POLR2E, GOT2, MAP7, SYNCRIP, AGO2, MKI67, HMGA2, ELMOD2, ARL6IP1, CDK12, DNAJC2, RSRC2, LDAH, SLC7A11, KRT8, TPX2, LHFPL2, MLEC, RAD23A, MAGT1, ATP1B1, AKR1C1, SQSTM1, CENPE,
FAM120A, TMED4, GTF2IRD1, COXFA4, CDC27, WAPL, DYNC1H1, ZDHHC20, IRF2BP2, ANXA1, ATP5F1E, LRP6, ARPC5, SUB1, METTL9, NCOA1, SETD5, POF1B, TNPO2, NUCKS1, ZMYND8, SLC25A43, TRERF1, MPG, DHX36,
MRPL19, CHD1, DNM1L, COPA, MIS18BP1, UBTF, RNF167, ALDH3A1, PAPSS2, CAP1, PIGN, TOP2A, KPNA6, TASP1, ACTG1, UBE2D3, SSBP2, ADAT1, STRN3, COX6B1, RPL13A, AKR1B10, GAPDH, THUMPD1, NSRP1,
TET1, SPTAN1, ADGRL2, TFAP2A, CLPTM1, SRC, NT5C2, RNF13, DLGAP3, EIF3G, CENPK, CYB561, KRT19, PRIM2, DDOST, NPRL3, UTRN, PRNP, RABL6, SET, LRRK1, LRCH1, GXYLT1, CYREN, HS2ST1,
RFX7, RUFY2, PTPN11, UBB, TAF3, RNF213, DDIT4, PPP4R3B, SPATS2, ARHGAP29, MON2, TK1, MTDH, RAD23B, CPT1A, ARHGAP35, CEP295, NFIB, FBXW7, NT5C3A, CHMP4B, PRPSAP2, PSMD5, MGST1, POLR1B,
CRYBG3, PALS2, HECW1, LAMP2, TTC9C, RPS17, HNRNPUL1, UQCC1, TFPI2, RAI14, GNG12, CENPP, SRGN, GNAS, TRAM1, FMNL2, NEDD4L, PARD3, ZNF235, PDZD8, CBR1, UBE2Z, DOCK10, GPR135, CCDC88A,
CADM1, GPBP1L1, NUMB, MIDN, KRT7, MTCL1, CALR, TECPR1, PKM, MED6, TPT1, PAIP2, LRRC58, FANCC, NFE2L1, PPM1H, HNRNPC, SCD, GPX2, RAB10, ZFP36L1, TMSB10, FBXO34, ARRB2, HNRNPU,
AURKA, GSTP1, VPS13B, COX6C, ENO1, BAZ1B, NDUFS1, CFH, HSP90B1, FAT1, ATXN7, PRPF40A, GPAA1, AKR1C3, DST, GLIS3, LMNA, PDE7A, PDIA6, FTL, ATP5F1B, FLNA, CBX5, NETO2, DHX9,
MAZ, PLD5, TOR1B, XPO1, CSGALNACT1, PHF3, KIF18B, CYBA, KDM2A, TMSB4X, CLTC, CAMK2N1, PRRC2C, KIF23, ECPAS, PLCXD3, GOLGB1, RNFT2, RAB2A, FKTN, RBBP6, CALD1, PRDX5, ARPC2

Down-regulated or lower (500):
PREPL, SYAP1, SHLD1, BRK1, DCAF7, MTHFD1L, GPC6, NOP58, ARHGAP26, VPS54, RACK1, GLS2, ERGIC1, ARFGEF3, GOLGA4, ANK3, BMPR1A, YAP1, KLF13, RICTOR, MKLN1, NFE2L2, OLA1, ZNRF3, S100A6,
RBM39, TRIM56, CD55, ZNF609, NCOR2, THSD7A, ATM, ASH1L, MAP4K3, SIPA1L3, PHKB, NDUFAF6, BMPR2, PPP3CA, GCNT3, PROCR, ANKS1A, ZSWIM6, MAP4K4, NF1, TJP1, THSD4, FTO, NCEH1, AKAP8L,
CST3, CMSS1, TFPI, GLG1, FUT8, SEZ6L2, TTC3, CHD9, FHIT, SGCD, KLF5, PTGR1, STRBP, UBE3C, DICER1, ZBTB20, FDPS, SPAG9, NPAS2, BAIAP2L1, CNKSR3, TAX1BP1, ZMYM2, BIRC6, SETD2,
ADCY9, SMOC1, ITGB1, ABHD2, PTPN12, CPSF3, PSMD11, GALNT2, ITFG1, RABGAP1, CDK8, BRCA1, DENND4C, RNF19A, RPS6, MRE11, GPRC5A, TTBK2, PTK2, APP, CAMKMT, USP53, R3HDM1, EVA1C, MAP3K20,
ANTXR1, ARFGEF2, ATXN1, NSMCE1, SSH2, OSBP, CEP290, RERE, NUFIP2, SNX25, DIS3L2, LMBR1, SMAD2, PMEPA1, RBFOX3, ABCC4, FARS2, SFSWAP, LPGAT1, USP3, NAA25, NCOA6, OPHN1, CCT4, KYNU,
VGLL4, DCAF6, SNRNP70, FNDC3B, SLC23A1, PNPT1, BTAF1, PTPRG, CACNA1D, ATP8B1, ADGRG6, TUBGCP5, ESCO2, CYB5B, SEMA3C, CSTPP1, RABGAP1L, P3H4, ITSN2, SEPTIN6, MLH1, PPP1R9A, APPBP2, TMEM156, IGFBP3,
DENND4A, ZNF302, CTSB, AK1, RPH3AL, PDGFD, NEMF, TACC2, GOLM1, DDX46, WDR33, EDN1, SF3B3, VMP1, FBXL17, LDLR, HIF1A, MSI2, ARHGEF1, ZNF518A, RASEF, MICU1, MLXIP, NBEAL1, FBXL18,
PTPN4, SLC22A23, MED27, STK38, PRDM4, P4HB, IFT81, SLC39A14, RBFOX2, DUSP16, NUP98, RPSA, EIF2S2, GTSE1, GOLPH3L, KIFC3, MIB1, RILPL1, PDE4D, PCCA, PHGDH, PAPPA, RAP1B, THADA, TCF25,
BTBD9, SEPTIN11, RALGAPB, TET3, HACD1, NRG1, SLC38A2, AUTS2, BRIP1, PRAG1, FAM107B, KIF13A, NKAIN3, MRTFA, ARHGEF28, ZDHHC17, AP3D1, QRICH1, FTH1, BNC2, MGAT5, BAG1, PECR, PPIG, THRB,
ITPRID2, COL18A1, MYO18A, MAP4, UBC, CLU, SIK3, RIN2, FBXO11, SYNE2, EML4, ELMO1, HDGF, SCMH1, ATXN3, TCP11L1, TAF2, PLPP1, NOL9, KYAT1, ANXA4, SVIL, IBTK, NFIA, UNC13B,
NDUFAB1, SH3D19, OSBPL9, BCAS3, FCHSD2, EHBP1, ARIH1, RAP1A, SUPT6H, SCN8A, G3BP2, NEDD4, PUM2, TAOK3, RASAL2, PER2, CDS2, TRIP12, MCM9, AGAP1, VPS41, ARHGAP21, CDC42SE2, MUC5AC, SREBF2,
JMJD1C, ATP1B3, RPRD2, FAF1, TBC1D22A, MBD5, LRP12, SYNRG, PDE10A, UBAP2, CUX1, CAMK1D, N4BP2L2, STRN, RPL29, CDC42BPA, CNNM1, FBXO28, ERRFI1, TMEM117, ATG2A, R3HDM2, FOSL1, PCDHB16, SHANK2,
TRPM7, TBCE, MYLK, DAPK1, SPACA6, TAOK1, BICD1, PTEN, SOS1, GPCPD1, MUC5B, DMWD, VKORC1L1, PHACTR4, KANSL1, SLC35G2, TNFRSF10B, SNX4, LRMDA, BDP1, CNTN1, TTC28, PACS1, SLC22A3, SARAF,
RHOF, SMOX, NUP214, EGLN1, INTS10, EGFR, ZFAND3, SRPK1, TMEM181, AP2A2, SPIDR, ARHGAP5, ATAD2B, RNF145, ZNF292, SEPTIN9, RALGAPA1, TMCC1, PTBP3, IPO7, TPM1, RBM26, ENSA, IQCJ-SCHIP1, TNS3,
RHPN2, GALNT10, NPLOC4, SENP6, EFCAB14, FOXO3, RAB1A, COG5, PANK3, PFDN1, PON2, CUL5, KLHL42, MICU2, RBM6, STIM2, SMYD3, PPP1R21, CA12, NINL, CNTNAP3B, DCDC2, FBXL20, VPS35, HP1BP3,
INVS, NRIP1, GYS1, DPY19L3, ZZEF1, MTUS1, SLC20A2, ABL2, TMC5, ZZZ3, MLPH, KIAA1549, LAMB1, THRAP3, POLG2, SECISBP2L, PROC, ORC3, TPM4, CD44, FUBP1, TAF15, OGA, JADE1, LRRK2,
AKAP10, STK4, MDM2, ELF3, LSM14A, USP36, C5, ALDH2, MEF2A, FNBP4, IGFBP4, GPRIN3, TMPRSS4, NFX1, TNRC6B, ABCC3, PIBF1, AKT3, SEPTIN10, UBA2, EIF2B3, EPS8, TP53, USP14, CLIP2,
CD63, CPLANE1, PHF21A, GLYR1, TM9SF4, CRK, BRD3, FAM50A, RNF115, TMEM245, NFATC2IP, PCDH9, RUSC2, CAMK2D, PSMD1, ETF1, SLC35F3, AXL, MCU, SLC39A11, ACBD6, FOCAD, TTC7A, MSH3, PPP6R2,
RPS27L, GPATCH8, CHD4, SIPA1L1, SRSF11, ZFYVE16, TRA2A, SPATA6L, GSR, RAB7A, TOM1L1, YWHAQ, PAWR, SREBF1, ACSL3, MFF, FGFR1, FRMD3, FAM177A1, ACYP2, MYOF, CHD3, LRPPRC, RPL15, DOCK5,
SEC23IP, HIP1, PATJ, PHC3, RPS11, MYO5C, PHB2, TBX18, RPS14, GULP1, DOCK1, LPP, MAP1B, TACC1, IMMP2L, ABHD18, NPM1, CNTNAP3, PKP4, LRBA, PIKFYVE, FAM168A, HLCS, VPS35L, TRIO
